Organism: Homo sapiens
Source: Enrichr library LINCS L1000 Chem Pert
Set type: genes differentially expressed after treatment with a drug or compound
Resource: https://clue.io/

Up-regulated or higher (30):
VIPAS39, AAGAB, ADRA1A, ADRA2B, ATXN10, CYP51A1, P4HA2, NR3C1, KCNJ1, ULK2, LOX, GYG2, EIF2S1, NR3C2, EMC7, BCKDHB, ODR4, ATP6V0E1, KDM4C, MIS18A, TAOK2, DSG2, CHD7, ARIH1, NEU2,
SLC14A2, ITPR1, MAB21L1, EI24, FAM234B

Down-regulated or lower (26):
SYPL1, ABCD1, TM9SF3, MAPKAPK2, CNOT4, CES3, ERBIN, CDT1, BLK, CLIC4, ZNF862, KCND3, IQGAP1, COLGALT2, RUVBL1, ACTB, TMEM267, TNFRSF21, MYL9, ATP8B4, AMD1, DUSP3, LSR, CHD9, GNAS,
BZW1

Gene set: CPC019 PC3 24H-BRD-K70714754-10.0
